# Cingulate (Layer 5 And 6), Somatosensory (Layer 5), And Basolateral Amygdala Pyramidal Neuron Gene Module 1 PMID19638972

Organism: Homo sapiens
Source: Enrichr library HDSigDB Human 2021
Set type: gene signatures collected for Huntington's disease research
Resource: https://www.hdinhd.org/

Genes (215):
ABHD17A, ADCYAP1, AGPAT3, AHCTF1, ANKIB1, ANKRD17, AP2S1, AP3M2, AP5M1, ARHGAP1, ARPC4, ASB11, ATF6, ATF7IP, ATP9B, AUP1, B3GALT2, B4GALNT1, BBLN, BRAP, BRI3, BYSL, CA11, CALB1, CARM1,
CCDC28A, CCN2, CDC73, CDK9, CFAP298, CKMT1A, CKMT1B, CNIH3, CPSF2, CREM, CXXC5, CYB5R1, CYFIP2, CYTH2, DDHD2, DGKZ, DIAPH3, DKKL1, DMTN, DPCD, DUSP7, EIF2D, ELAVL4, ELMO2, ELOVL5,
EMC10, ENKD1, EPOR, EXOSC4, FGFR1OP2, FZR1, GDPD5, GIT1, GLCCI1, GLCE, GLUL, GNB2, GP1BB, GPR180, GRIK5, GTF2E2, GUCY1B1, HK1, HNRNPAB, ID4, IFT22, IFT57, IGFBP6, IL11RA, KCNMA1,
KCTD2, KIF17, KPNA1, KRTCAP2, LLPH, LMBRD1, LRRC14, LRRN1, LYRM1, MAD2L1, MAN2A1, MAP3K7, MAP7D1, MAPKAP1, MBOAT7, MCEE, MED24, MGLL, MYO18A, NABP2, NDEL1, NDUFS4, NEFM, NETO1, NEURL1,
NFYB, NHP2, NMT1, NUDT3, OPRL1, OSBPL1A, OVOL2, PAK1, PALM2AKAP2, PARP1, PARP6, PDCD2L, PDLIM1, PHLPP1, PIH1D1, PIP4K2C, PIP5K1C, PKIG, PLCL2, PLD3, PLPPR2, PLXDC1, PORCN, PPP1CA, PRADC1,
PRDX4, PRDX6, PROM1, PRXL2A, PSD, PSMD8, PTDSS2, PTP4A2, QKI, RAB33A, RAB4A, RABGAP1L, RAD23B, RBM39, RC3H2, RCOR1, RGS4, RHOBTB2, RIOX1, RIPOR2, RNF145, RNPEP, RPA1, RPS10, RPUSD1,
RSPRY1, RTN4R, RXRA, SCARB1, SEPTIN5, SESN1, SF1, SH3GLB2, SHISA5, SLC24A3, SLC25A22, SLC35B4, SLC60A1, SLC7A4, SLIT1, SLIT2, SPR, SRD5A3, SREBF2, SRSF3, SSNA1, ST3GAL5, STMN4, STMP1, STX6,
SVOP, SYN1, SYNCRIP, SYNJ2, SYT12, TAF6L, TCF19, TEX261, THOP1, TMED9, TMEM132A, TMEM163, TMEM175, TMEM250, TNFAIP1, TNNC1, TOMM34, TPST2, TTC27, TTL, TTYH1, TUBA4A, TUBB2A, TUBB2B, TUBB4B,
UCHL1, UXT, VMP1, VPS37C, WDR12, WDR54, WHR1, WSB2, YIPF4, YIPF5, YTHDF3, ZDHHC4, ZNF436, ZNFX1, ZNHIT1

Study: PMID:19638972
